Gene set: Perturb_7854_KD_CCNF/E2F7/E2F8_SRP212181
Species: Homo sapiens
Database: Harmonizome dataset PerturbAtlas Signatures of Differentially Expressed Genes for Gene Perturbations
Description: KD perturbation targeting CCNF/E2F7/E2F8 in HeLa cell line (Study accession: SRP212181) (PerturbAtlas)
Set type: gene perturbation
Association: gene-gene perturbation associations by differential expression of gene A following perturbation of gene B
Measurement: gene expression by RNA-seq

Increased expression (100):
PAQR3, INTS8, PKMYT1, PRICKLE3, ENOSF1, POLG, ZFYVE16, SYNC, FSIP1, MATCAP2, PAQR4, BAG2, PMEL, KRR1, CCDC107, GTPBP1, ABI2, ADCY3, CLCC1, CLBA1, MLX, TSPAN31, TMPO, FAM149B1, FBXO11,
B3GNT4, ANKS1B, PFKM, MYH11, FAS, SRPX2, CD37, CAPN12, LRRC41, VIL1, GYG1, SDR39U1, TRIM59, GSE1, CTBP2, IMPDH2, CACNA1A, PAQR5, CIMIP2A, PRPF40B, TRAPPC4, CYP1A1, GNB3, TLDC2, NNT,
NPRL2, TP53BP1, DNAJC17, SLC25A26, NCAPD2, TAF10, FANCD2OS, PABIR3, MCF2L2, NT5DC4, HMGB2, LCORL, ELP5, CTRL, DARS2, INTS11, MBNL1, EDN1, EPB41, NUP153, HOOK2, BOP1, PRIMPOL, SIDT2, RNF214,
NOSTRIN, KREMEN2, TKFC, IAH1, KLC1, DNAH11, PTOV1, GUCD1, MTMR2, HIRIP3, ACSM3, CISD3, ELP4, UBXN6, SNX32, SLC25A21, PDXDC1, SPC24, SYNGR2, HSD17B6, GCDH, CDC23, IFT80, MPHOSPH8, SMIM19

Decreased expression (100):
RECQL SLC7A6OS H4C9 TMEM120B ATP8B4 RER1 PGF PZP KRT8 MALSU1 BEST1 PDCD4 RBIS SARM1 MRNIP CXCR5 MTRFR YIF1B DHX32 TBCE KCNMB3 ERAP1 TMEM79 CSNK1D MMP24OS
EXOSC9 SRR TMEM223 CNP ARG2 RBBP4 CRYZ THAP3 ATG7 ITFG2 ERBB2 PRPF39 TOX4 KMO GADD45GIP1 MTHFD1 COG5 ERCC4 SULF2 USP20 DIMT1 BASP1 CDK4 SNAP47 SIRAL1
SPAG17 ACAT2 AKTIP BBS2 DLEC1 PPP2R5D CNNM2 GGCX AFG3L2 CRYBG3 NOC2L ZBTB25 TMEM50B TRMT112 UBN1 EML5 NAPEPLD DDTL SPTAN1 NKIRAS2 PMPCB RTRAF TMEM97 NSA2 CP
TMEM184A NKIRAS1 SNX22 DLD SH3PXD2A B9D1 CFAP126 ARSG NFATC3 GPRC5B ENTPD1 JSRP1 ATRX NCOA4 GTF3A CSGALNACT1 VCL MED12L LYSMD4 ARL10 SMARCC2 GRIP2 TUBB1 BTG3 PI4K2A
